# 33'4'5-Tetrachlorosalicylanilide-5 mg/kg in Corn Oil-Rat-Liver-1d

Organism: Rattus norvegicus
Source: Enrichr library DrugMatrix
Set type: genes differentially expressed in rat or human cells and tissues after a compound
Resource: https://ntp.niehs.nih.gov/drugmatrix/

Up-regulated or higher (280):
A2m, Aadac, Abcb6, Acaa1b, Acaa2, Acadl, Acadm, Acsl4, Adora3, Aif1, Akr1c14, Alb, Aldh3a2, Aldh6a1, Amfr, Ammecr1l, Ankrd13c, Apcs, Apoa2, Apoa5, Araf, Arf4, Arf5, As3mt, Asgr1,
Asgr2, Atg12, Atp5f1a, Btbd1, C13h1orf115, C1qa, C1qc, C2, C3, C4bpb, C9, Canx, Ccdc126, Ccl6, Cd74, Cdc50a, Cebpa, Cept1, Chchd3, Chmp5, Churc1, Cib1, Clk3, Cmc1, Cnn3,
Col18a1, Comt, Cops9, Cox7a2l, Cp, Cpt1a, Cr1l, Cyp2a2, Cyp2c11, Cyp2j3, Cyp51, Cyp7a1, Dab2ip, Diaph1, Dnajc15, Dpys, Dusp11, Dyrk2, Ece1, Eef2, Ehd1, Ei24, Eif3h, Enpep, Erlin1,
F10, Fabp1, Fabp7, Fads1, Fads2, Fam162a, Fblim1, Fcgrt, Fetub, Fmc1, Fth1, Gbe1, Gc, Gclm, Glod4, Glod5, Glul, Gnb1, Grin1, Grpel1, Gsta3, Gstt3, Hadh, Havcr1, Hdip1,
Hexa, Hhex, HIAT1, Hmga2, Hmgb1, Hnrnpk, Hnrnpm, Hsd17b2, HSD3B, Hspe1, Ibsp, Idi1, Ifrd1, Immt, Irf2bpl, Irf7, Isca2, Itih4, Ivns1abp, Jchain, Kdelr2, Kl, Klf9, Pnp, Klkb1,
Krcc1, Lamp1, Lamtor2, Larp4b, Lipc, Lmbrd1, LOC100910973, LOC120101643, LOC679725, LOC685548, Lrpap1, Ltap1, Luc7l2, Lurap1l, Lypla2, Macroh2a1, Map2k5, Mbl1, Mdh2, Mgmt, Mmp2, Mrpl16, Mrpl18, Mrpl41, Msmo1,
Mtss1, Mtx2, Mvd, Naxd, Ndfip1, Ndufa5, Ndufb11, Ndufb5, Ndufb7, Ndufs2, Ndufv2, Nedd8, Net1, Nfib, Nme1, Nme2, Nnt, Npc2, Nptn, Nptxr, Nudt7, Oas1k, Os9, Pabir1, Pcbp1,
Pck1, Pdia3, Pemt, Perp, Pfdn2, Pgcka1, Pigr, Pitrm1, Pmpca, Pon2, Popdc2, Psma5, Psmb10, Psme3, Ptpn11, Pyroxd2, Ran, Rbis, Retsat, Rfc1, RGD1564906, RGD1565157, Rnase4, Rnaset2, Rnf128,
Rnls, Rnpep, Rpl10a, Rpl23, Rpl32, Rpl35a, Rpl6, Rps5, Rps6, Rps8, Rpsa, Rsl1d1, Sc5d, Sdc2, Sec11a, Sec11c, Sec23b, Selenoh, Serbp1, Serpina10, Serpina3c, Slc22a1, Slc25a30, Slc40a1, Slc4a2,
Slco2b1, Smad5, Smpd1, Smpdl3a, Snrnp25, Snrpel1, Sod1, Sparc, Spop, Spp2, St3gal6, Stard10, Sts, Stt3b, Stx6, Sult1b1, SULT1C1, Sult1e1, Swi5, Tacr1, Tbca, Tcp1, Tgoln2, Tle1, Tm9sf2,
Tmed7, Tmed9, Tmem150a, Tmem183a, Tmem230, Tmem256, Tpt1, Tram1, Trpm7, Tsen34, Tubgcp3, Txn1, Txnip, Ubl3, Ugp2, Uqcrh, Use1, Usp18, Usp5, Vdac3, Vegfa, Vim, Washc3, Wbp1l, Wfdc2,
Xylb, Yrdc, Zc3h15-ps3, Zdhhc3, Zfand6

Down-regulated or lower (320):
Rarres2 Degs1 Eif2s2 Mtarc1 Cyp3a18 Atp5mc1 Asic3 Gdi2 Hacl1 Capn15 Urah Lage3 Prodh2 Nr1h4 Acy1 Pah Akr7a3 Crot Fbxo9 Atp5f1d Tst Tm4sf4 Ncln RGD1561181 Slc25a25
Tubb4b Copb2 Rbbp7 Akr1a1 Ethe1 Rab17 Cyp1a2 Katnbl1 Serpina3m Otc Dapk1 Adipor2 Gnmt Serping1 Ppp4r3a Abhd14b Eef1b2 C18h18orf32 Mrps18b Hsd17b6 Pxmp4 Khk Nfe2l2 Psmb3 Tmem97
Cpn1 Phb2 Psmd4 Mgst1 Cuta Pebp1 Kynu Azgp1 Copz1 Clpx Mtch2 Dhtkd1 Fgb Mrps7 Apoe Wdr83os Plg Prelid1 Kat2b Psmc2 Rps15 Pgam1 Pttg1ip Fasn Serf2
Insyn1 C1qbp Psma1 Mal2 Ppa1 Alcam Tsc22d1 Slc37a4 Lman1 UGT1A6 Mrps5 Eci3 Hao2 Agpat2 Rack1 Fbp1 Mif Gldc Tat Uso1 Lrp1 Rbp1 Rcbtb2 Zfp36l1 CES5
Pkdcc Ang Gk Tmem205 Cox7b Cyp2e1 Mag Sec22b Pon1 Tfrc Hal Gamt Cox5a Cyp2c22 Cmbl Itih3 Sar1b Mat1a Ftcd Trappc6a Atp1b1 Mtarc2 Cxxc5 Atp5mc3 Tmem126a
Hsd17b12 Dmgdh Ca3 Psme4 Psma2 LOC302085 Sult1a1 Pgap6 Insig2 Nubp1 Gda Gstm1 Me1 Bmal1 Adh1c Apoa1 Rida Suclg1 Sdhb Rpl10 Adtrp Rab29 Msrb1 Rps20 Ets2
Wbp11 Clcn1 Vdac2 Acly Gck Usp33 Tln2 Psmb7 Nr1h3 Abat C9h2orf69 Bsg Ndufb8 Gpha2 Dgat2 Hrg Pfdn1 Ndufs7 Tpsb2 Nedd4 Psmg1 Atp5f1c Dusp2 Atp5pb Cyb5a
Prkd3 Rps17 Fah Hp Agxt2 Mcee Hmgn1 Pdk1 C4bpa Marchf6 Mrps16 Gclc Dus1l Pklr G6pc1 Mpc1 Srd5a1 Ugt2b15 Taldo1 Napa Atp6v1h Cth Serpini2 Kank1 Srsf5
Rrp7a Nisch Prlr Mrps33 Serpind1 Pgk1 Selenbp1 Cyp3a23-3a1 Vtn Prph Micos10 Kctd6 Nit1 Shmt2 Nlgn2 Ppp1r3c Baat Slc10a1 Hadhb Chst10 Hebp1 Coa5 Plpp3 Rexo2 Parp16
Ppp2ca Rps3a Usp38 Cyp2c6 Kti12 Snw1 Atp5po Uxt Gjd2 G0s2 Nrep Id3 Polg2 Grhpr Hspa5 Eif2s1 Eif4a1 Pfkfb1 Vps51 Acsl1 Orm1 Osgin1 Ddx1 Cisd1 Sdf2l1
Stap2 Vkorc1 Echs1 Cpb2 Ntmt1 Abtb2 Gorasp1 Ttc13 Nsdhl Mrfap1 Bri3 Mrps23 Rpl12 Ldha Depp1 Clu Rai14 Inhbe Pecr Higd2a Id2 Kcna2 Slc25a3 Stmp1 Cfi
Tmem50a Fam120a Dnajc3 Lamp2 Coq9 Prpsap2 Mrpl32 Cbs S100b Cavin3 Ctdsp1 Trappc1 Pmvk Serpina3n Serp1 Copa Iah1 Btg2 Abi1 Psmd13 Smim14 Apoc1 Sigmar1 Prodh1 Vmp1
Acox2 Septin2 Tmem176a Sptbn1 Scp2 Pet100 Atp5mc2 Gckr Rnf8 Ephx1 Tmem14c P4hb Mgat3 Eif5 Cycs Avpr1a Ahcy Haao Ldhal1 Snx3
